Silenced gene: NTMT2
Species: Homo sapiens
Database: CM4AI KOLF21J CRISPRi Gene Perturbation Atlas, Harmonizome

Up-regulated genes (233):
ACSL3, ADAD1, ADGRG1, AHSG, ALDH8A1, AMER3, ANKRD2, APOBEC3H, ARL13A, ARL4A, ATXN7L3, B4GALNT1, BATF, BCL2L2, BFSP2, BIN1, BNIP3, BRDT, C3orf80, C9orf57, CACNA2D4, CARD18, CARM1, CARNS1, CATSPERD,
CCDC17, CCDC42, CCL17, CCR3, CCR4, CDH19, CELA3B, CHRDL2, CIBAR2, CIMAP1D, CIMIP2C, CLDN22, CLEC4D, CMPK2, COBL, COX7B2, CPB2, CPSF1, CRYBB3, CSF1R, CSMD3, CT55, CTTN, CXCR2, CYSLTR1,
DAND5, DCAF16, DCT, DKK2, DLX2, DPF1, DRC7, DSG3, DUSP29, DYNAP, EDC4, ELFN2, ELOA, ENKD1, ERICH6, F7, FAM107A, FAM3D, FGF17, FLYWCH2, FPR1, FRMD7, FRMPD1, FXYD3, GABRD,
GAL3ST2, GALR2, GBX2, GCLC, GFAP, GGN, GLRA3, GNGT2, GPR155, GPR61, GSTT2, GTSF1, H1-10, H1-6, H1-8, H3-7, H4C1, H4C12, HBA1, HBA2, HBZ, HECTD3, HEPN1, HNF4A, HYI,
IFIT2, IL10RA, IL1R1, IL27, IL33, IMPG1, IRX1, ITGAD, KASH5, KCNT1, KLF14, KLK11, LAMB4, LGALS12, LILRB3, LIPH, LRRC10B, LRRC24, LRRC56, LRRC73, LTK, MAB21L1, MAGEA8, MAGEB1, MAPK8IP2,
MARVELD3, MIOX, MMP28, MS4A7, MTNR1B, MYBPHL, MYEOV, NAT16, NECTIN4, NKX2-1, NOTCH2NLB, NOTUM, NOX3, NPAP1, NTF4, NTM, NTN5, ODAD1, OR2A7, OR2B6, OR2J2, OR51M1, OR9H1, OTOF, PAX9,
PAXBP1, PCDHAC2, PCDHGA5, PCDHGC3, PDCD1LG2, PDXK, PHOSPHO1, PITX3, PKD2L1, PKP1, PLAAT5, PLCL2, PMFBP1, PRDM7, PSMD10, PTPRQ, PXDC1, RAB36, RAD51AP2, RAET1E, RASGRF1, RASSF10, RGS9BP, RHOV, RNF224,
RXRA, SCG2, SERPINC1, SFXN3, SHISA3, SIRPB2, SLAMF7, SLC22A13, SLC28A2, SLC32A1, SLC36A2, SLC38A4, SLC5A7, SMIM32, SMIM35, SMIM38, SMIM5, SMR3B, SNTN, SPAG1, SPAG11A, SPATA25, SPEM1, SPNS3, SPRR2A,
SPRR2F, SRGN, SSR1, ST6GALNAC1, STAB1, STMND1, SULT1C4, SYTL4, TCAF2, TCEAL5, TCN1, TLR6, TLR7, TMEM132E, TMEM184A, TMEM191B, TMEM275, TMPPE, TMPRSS13, TNFAIP1, TRIM50, TRPM3, TRPV3, TSKS, TUT1,
UTS2B, VCX3B, VXN, YIPF7, ZAR1L, ZNF441, ZNF705A, ZNF71
